LCK knockdown 96h HCC515
Homo sapiens, Enrichr library L1000 Kinase and GPCR Perturbations

Set type: genes differentially expressed after knockdown, knockout, mutation or overexpression of the named gene
Resource: https://clue.io/

Up-regulated or higher (300):
ZNF41, BMP3, MPC2, NSUN7, VCAN, RAVER2, ZSWIM1, PDCD6, SPACA9, SCN7A, NCKIPSD, CTBP2, ABLIM1, DYNC2I1, PSG7, TNNI3K, CARF, CANT1, ZKSCAN5, ATXN7L3B, HLA-DRB4, TYW2, MTMR8, TRIM46, RNF141,
GRIA3, SHMT1, IFI44L, OTUD7B, PAPOLG, STMN3, ROCK1, USP2, ACSL6, XRCC3, PRSS8, SOX1, SEC22A, WARS2, MAP3K13, SOX14, MCPH1, MTMR10, RGS12, LOC57399, BUB1B, FSHR, TRIT1, ZNF205-AS1, XCR1,
SORCS3, KIAA0087, SLC25A30, RRS1, MATN4, GPR176, MC5R, RSL24D1, EFR3B, CADM4, KPTN, GPR15, C1orf21, NRDE2, TUBB4A, MTHFR, CTAGE1, FGF8, KANSL3, NRTN, RIMS1, ZSCAN31, EFNA2, EDDM3A, LIMD1,
INSIG1, TLX2, MCHR1, FCHSD2, CCZ1B, RPL23AP53, GJA9, SLC13A1, ZNF814, DUSP21, FPGT, DNAAF11, BAIAP2L2, GFOD2, EXOG, PTPRS, PPARA, CACYBP, YY2, KLHL35, KCTD5, BRSK2, TRPC5, HMGCR, CRIP1,
MKRN7P, CYLC1, RPL3, CDC25C, DAP, GALR1, GP6, DUSP8, VIM, LPAL2, TBL1Y, CLCC1, HOXB9, NUDT7, CBX2, ZSCAN12, H2AP, IFITM1, IGH, CFLAR, MAGI2, HNF4G, CDH11, SHH, SPO11,
RS1, ITGB1, NME5, NUP43, LOC202181, OSBPL7, HPS6, ZNF493, ZFP2, NXF2, STIP1, DMP1, SETD4, AARSD1, SLC20A2, EN2, PLEKHH3, TDRD1, FZD6, RAI14, MROH9, CYP4F2, GDF15, RPGRIP1, ZNF471,
RPA1, ZSCAN32, EFCC1, GRM8, GABRB2, GLP2R, PSG11, RADX, NDUFA3, KIR3DX1, H2BC15, PTCD1, LZTS1, AGRP, AVPR1B, GRIK2, PRDM5, CNNM1, DYM, PCLAF, GPR6, LAMA2, AGFG2, KIAA0408, LY6G6E,
PCDHGC3, TBC1D22B, PHF20, LOC100286895, CBX3, KLRA1P, HCRT, KCNB2, GPX5, IMPG2, MTNR1A, SMARCD2, INSL6, RAB40A, TRIM31, TBC1D30, HERC3, GIPR, SLCO1A2, CMKLR2, MYO1B, KDM4D, CYP2U1, SARS1, PTPRD,
MACO1, LOC400084, ABHD18, PLA2G4A, AKAP6, FIRRM, RRP15, PPP1R3A, EDA, PPIAL4A, TRPC3, DBH, LOC100131298, DEFB126, RBMXL2, KCNQ3, SPOUT1, NPVF, PKD2L2, TMEM165, RNF32, NIN, HUWE1, MGAT5, OR1D2,
DOCK5, CEP162, TIGD6, ZNF862, PHAF1, LRRC37A3, ITPK1, SIPA1L1, FAS, CEBPZ, SBNO1, SPATA6L, MRNIP, EPCIP, SPIDR, ITGB8, DNAJB6, PDPK1, SESN1, TEF, POU3F3, GCM2, PARD6B, ATP2B3, ZNRF4,
OR3A2, SNX29P2, ADGRV1, DRD3, GPR37L1, FAM182B, CLSPN, MRTFA, PAPOLB, SCN2B, FOXD2, HRH4, SLC12A4, COL4A3, DNASE2B, TUBGCP2, DCAKD, ADRB1, KCNK13, RBMS2, P3H4, HYAL4, ZNF391, PTPN21, CCDC87,
PRKN, RXRG, CYSLTR1, PRICKLE3, C5AR2, HCRTR1, VPS53, TEX41, ZNF440, CDY1, FOXE3, TET3, ZNF613, ATP1B4, PDE12, FGD2, ADCYAP1R1, ZNF749, ZNF280D, NOX3, ELOA2, ST8SIA4, P2RX3, CATSPERB, RNF186

Down-regulated or lower (300):
ABCB8, ABCB9, ABCG4, ACADVL, ACR, ACRV1, ADRB3, AGTR2, AKAP13, AOPEP, AP4S1, APBA1, ARHGDIG, ARHGEF1, ARL4D, ARMC8, ARSA, B4GALT7, BCL7A, BFSP1, BFSP2, BST1, C2, CACNA1G, CAMK2N1,
CAMTA1, CARD9, CAV3, CCDC134, CCDC7, CCDC85B, CCDC93, CCND1, CD207, CD226, CD5, CD6, CDCA3, CHRNB1, CHRNB2, CHRNE, CKLF, CLEC4M, CLIP4, CNIH4, COG4, COPS7A, COX10, CRADD, CRX,
CSF3, CSN3, CTC1, CTSE, CYP11A1, CYP7B1, DAD1, DAO, DBP, DDIT3, DDX47, DHPS, DHRS3, DHX34, DIS3, DLG4, DNAH17, DNAJA3, DNAJB12, DNAJC8, DNASE1L2, DRD2, DUSP13B, DYNC1LI2, DZIP1,
EEF1B2, EEF1G, EGOT, EIF3K, EMG1, EPO, F12, FAM149B1, FBXO9, FFAR2, FGF22, FGF23, FHL3, FOLR3, FOXJ2, FOXM1, FOXP3, FXR2, GATB, GCM1, GFER, GJC2, GLG1, GMEB1, GNAT1,
GP9, GPR107, GPR35, GPRIN2, GRIP2, GSG1, H3C6, HAB1, HEATR3, HECW1, HIPK1, HOXB3, HPCAL4, HR, HRH3, HS3ST3B1, IL22, IL36A, IL7, IMMT, INPP5K, INTS7, IPPK, IQSEC3, JMJD7,
JUN, KBTBD4, KCNA3, KCNC2, KCTD17, KDM4C, KDM7A, KIR2DL2, KLHL28, KRT76, LAMA1, LINC01565, LINS1, LMF2, LOC100294145, LOC441601, LPCAT3, LRCH3, MAP3K19, MAP3K20, MAP3K9, MAPK4, MCF2L, MCOLN3, MICU1,
MLF2, MOGS, MPG, MRPS18C, MTERF4, MTOR, MUM1, MUTYH, MYO7B, N4BP2L1, NCAPH2, NDOR1, NDUFA9, NFX1, NOS1, NOTCH2NLA, NOX5, NPHP4, NPHS1, NRP1, NT5M, OBSCN, ODAD2, OPRL1, OR1F1,
OR3A3, PANK2, PARP2, PCDH1, PDE1C, PDIA6, PGK2, PHB2, PHF1, PHLDA3, PIGQ, PIWIL2, PLD1, PLEK, PLLP, POLR3F, POU2F3, POU3F1, PPP3CB, PRKCG, PRL, PRPS1L1, PRRG2, PSD, PSMD13,
PVR, QTMAN, RAB3A, RARA, RASA3, RASIP1, RAX, RBP1, RGN, RHBDD3, RHD, RIF1, RLBP1, RMND5B, RNF185, RNPEPL1, RPL35, RPL9, RPS16, RPS29, RPS3A, SAC3D1, SAGE1, SCNN1D, SCRN1,
SDK2, SEMA4C, SEMA6B, SENP3, SF3B1, SFMBT1, SH3TC2, SHBG, SIGLEC7, SIRT6, SIVA1, SIX5, SLC10A3, SLC24A2, SLC28A1, SLC2A2, SLC2A5, SLC41A3, SLC6A7, SMAD6, SOCS3, SOX21, SPART, SRSF10, STEAP3,
STK25, STUB1, STX11, SUZ12, SYT12, TADA3, TAFAZZIN, TAPBP, TBC1D22A, TBX6, TCEA2, TERF2IP, TFAP4, TFEB, THAP3, THAP4, TIGAR, TIMM44, TMCO1, TMF1, TNR, TPI1, TPT1, TRAV8-3, TRBC2,
TREX2, TRGV5, TRIM10, TRIM62, TRMU, TRPV1, TSPAN9, UBE3C, UNKL, USP5, VASH2, WDR62, XRCC1, YJU2, ZBP1, ZBTB22, ZBTB32, ZMYND8, ZNF112, ZNF133, ZNF304, ZNF574, ZNF682, ZNF688, ZNHIT2
